Organism: Homo sapiens
Source: Enrichr library LINCS L1000 Chem Pert
Set type: genes differentially expressed after treatment with a drug or compound
Resource: https://clue.io/

Up-regulated or higher (36):
- SPOCK1 (SPARC (osteonectin), cwcv and kazal like domains proteoglycan 1)
- ESR1 (estrogen receptor 1)
- GSTZ1 (glutathione S-transferase zeta 1)
- H1-2 (H1.2 linker histone, cluster member)
- PRUNE2 (prune homolog 2 with BCH domain)
- MT1H (metallothionein 1H)
- IFITM1 (interferon induced transmembrane protein 1)
- GRIA2 (glutamate ionotropic receptor AMPA type subunit 2)
- MT1X (metallothionein 1X)
- STON1 (stonin 1)
- MT1F (metallothionein 1F)
- GREM1 (gremlin 1, DAN family BMP antagonist)
- REG1A (regenerating family member 1 alpha)
- FBXL12 (F-box and leucine rich repeat protein 12)
- H2AC6 (H2A clustered histone 6)
- ATP6V1D (ATPase H+ transporting V1 subunit D)
- CXADR (CXADR cell adhesion molecule)
- HLA-DQA1 (major histocompatibility complex, class II, DQ alpha 1)
- CYFIP2 (cytoplasmic FMR1 interacting protein 2)
- TFF1 (trefoil factor 1)
- TRIM22 (tripartite motif containing 22)
- DPP4 (dipeptidyl peptidase 4)
- PCP4 (Purkinje cell protein 4)
- CADM1 (cell adhesion molecule 1)
- TMT1A (thiol methyltransferase 1A)
- H2BC5 (H2B clustered histone 5)
- DPYSL3 (dihydropyrimidinase like 3)
- PDZK1IP1 (PDZK1 interacting protein 1)
- SGK1 (serum/glucocorticoid regulated kinase 1)
- SCG5 (secretogranin V)
- CFB (complement factor B)
- BEX1 (brain expressed X-linked 1)
- FST (follistatin)
- LCN2 (lipocalin 2)
- MARCKSL1 (MARCKS like 1)
- ERBB4 (erb-b2 receptor tyrosine kinase 4)

Down-regulated or lower (34):
CA2, CAPN2, CAV2, CBR3, CKAP4, CXCL8, EMP3, FASN, FBLN1, FGFR2, FLNA, G6PD, GPRC5A, HSPA8, HSPD1, KCTD12, KRT19, LAMB1, MAGEA3, ME1, MORC4, NRIP1, PEG10, PENK, PRMT1,
PTBP3, PTGER4, PYCR1, RPL10, SELE, SFN, TTC3, UBE2S, VCAN

Gene set: LJP005 BT20 24H-GSK-690693-0.12
